Gene set: CPC014 SKB 24H-gr-231-10.0
Species: Homo sapiens
Database: Enrichr library LINCS L1000 Chem Pert
Set type: genes differentially expressed after treatment with a drug or compound
Resource: https://clue.io/

Up-regulated or higher (25):
- PNLIPRP2 (pancreatic lipase related protein 2 (gene/pseudogene))
- ANGPTL2 (angiopoietin like 2)
- PTPRC (protein tyrosine phosphatase receptor type C)
- PMPCA (peptidase, mitochondrial processing subunit alpha)
- PRCP (prolylcarboxypeptidase)
- IQGAP1 (IQ motif containing GTPase activating protein 1)
- ARPP19 (cAMP regulated phosphoprotein 19)
- C11orf71 (chromosome 11 open reading frame 71)
- AURKA (aurora kinase A)
- HCG4B (HLA complex group 4B)
- ABCA5 (ATP binding cassette subfamily A member 5)
- B3GAT1 (beta-1,3-glucuronyltransferase 1)
- EPHA7 (EPH receptor A7)
- NR2F6 (nuclear receptor subfamily 2 group F member 6)
- ELF4 (E74 like ETS transcription factor 4)
- ADCY2 (adenylate cyclase 2)
- DNAJC22 (DnaJ heat shock protein family (Hsp40) member C22)
- CTAG2 (cancer/testis antigen 2)
- S100A13 (S100 calcium binding protein A13)
- VPS72 (vacuolar protein sorting 72 homolog)
- PKLR (pyruvate kinase L/R)
- FMO2 (flavin containing dimethylaniline monoxygenase 2)
- EHMT1 (euchromatic histone lysine methyltransferase 1)
- ITGB3 (integrin subunit beta 3)
- FASTKD1 (FASTK mitochondrial RNA regulator 1)

Down-regulated or lower (25):
- ABI2 (abl interactor 2)
- ACAA2 (acetyl-CoA acyltransferase 2)
- ADAM17 (ADAM metallopeptidase domain 17)
- AHCYL2 (adenosylhomocysteinase like 2)
- ANGPT2 (angiopoietin 2)
- ATP6V0E1 (ATPase H+ transporting V0 subunit e1)
- BEND5 (BEN domain containing 5)
- DBR1 (debranching RNA lariats 1)
- DNAJB2 (DnaJ heat shock protein family (Hsp40) member B2)
- DUSP7 (dual specificity phosphatase 7)
- ELK4 (ETS transcription factor ELK4)
- GNAT1 (G protein subunit alpha transducin 1)
- IKZF1 (IKAROS family zinc finger 1)
- KNG1 (kininogen 1)
- LMAN2L (lectin, mannose binding 2 like)
- MVB12B (multivesicular body subunit 12B)
- PATZ1 (POZ/BTB and AT hook containing zinc finger 1)
- PCMT1 (protein-L-isoaspartate (D-aspartate) O-methyltransferase)
- PRKX (protein kinase cAMP-dependent X-linked catalytic subunit)
- RBKS (ribokinase)
- UBR7 (ubiquitin protein ligase E3 component n-recognin 7)
- XK (X-linked Kx blood group antigen, Kell and VPS13A binding protein)
- XPNPEP1 (X-prolyl aminopeptidase 1)
- ZNF821 (zinc finger protein 821)
- ZNF83 (zinc finger protein 83)
